# AD-70-DU18_0.1uM

Organism: Homo sapiens
Source: Harmonizome dataset NIBR DRUG-seq U2OS MoA Box Gene Expression Profiles
Set type: drug perturbation
Association: gene-drug perturbation associations by differential expression of gene following drug perturbation
Measurement: gene expression by RNA-seq

Dose=0.1uM (Novartis)

Increased expression (50):
RPS14, FAU, RPS27, RPL37A, RPS29, NDUFA11, EIF4E2, MLF2, RPL18A, RPLP2, ROMO1, RPL38, C19orf33, ERVW-1, RPLP1, RPL18, S100A2, ATOX1, NDUFB10, RPS7, NDUFA9, RPS15, UBC, UQCR11, COX8A,
POLR2L, SSR4, SNRPD2, RPS21, RPLP0, PSMB6, RPL35A, RPS3, MRPL13, EIF5AL1, PPDPF, BLVRB, UQCR10, PSMB3, SSNA1, COX6B1, RPS13, S100A6, ATP5F1E, CRYAB, TNNI3, SPANXB1, DDIT4, NUDT8, RPL31

Decreased expression (14):
DHRS2 MCM3 PKM MAGED1 PHGDH MYL6 PPM1G RXYLT1 TARDBP CCN2 YBX1 CDK13 HNRNPAB UBAC1
